Silenced gene: MRPS12
Species: Homo sapiens
Database: CM4AI KOLF21J CRISPRi Gene Perturbation Atlas, Harmonizome

Up-regulated genes (268):
A1CF, AANAT, ABCA3, ABCG4, ADH1B, ADRA2A, ADRA2B, AFG3L2, AFM, AKAIN1, ALG10B, APOH, AREG, ARG1, ASB17, ASIC3, ASPA, ATF4, ATP13A4, BACC1, BBS5, BFSP2, BLNK, BLOC1S3, BMP3,
BRD2, BRICD5, BRME1, BTNL9, C1orf105, C20orf144, C5orf24, CA2, CA3, CABP4, CAPZA2, CARD18, CCDC121, CCDC141, CCDC17, CCNO, CD19, CD48, CDKN2B, CHPF, CHRD, CHTF8, CIMIP4, CLCA1, CLEC4E,
CNGB1, COPB1, CPZ, CRHBP, CRY1, CRYBB2, CRYGN, CTXN2, CTXND1, DBF4, DBH, DDX4, DLK2, DMRTB1, DNAAF6, DNAH12, DNASE1L2, DOK3, DRC7, DRD1, DUOXA1, DYNC2I1, EDN1, EFCAB12, EFHD2,
EGR2, EMCN, EOMES, EPB41L1, EPRS1, ESYT2, EZHIP, FAM178B, FBXO39, FERMT3, FGF9, FGL2, FHIP1B, FITM1, FLI1, FLVCR2, FOSB, FOXP2, FTL, FZD1, GFI1B, GJB3, GLB1, GLIS1, GLRB,
GLT8D2, GNPDA1, GPC2, GPR179, GPR68, GPR75, GPSM2, GREP1, GRIA3, GZF1, H2BC13, H3C3, HCRTR2, HIPK3, HLA-G, HNF4A, HRK, IFIT2, IFITM3, IGSF10, IGSF22, INPP5D, IQUB, ISL2, ITGA11,
JSRP1, JUNB, KANTR, KCNJ2, KCNK7, KCNRG, KCTD11, KLHL35, KRT20, LAMP1, LBHD1, LCN2, LDHC, LRRC63, LYL1, MAF, MAG, MARS1, MDK, MEI1, MGAM2, MIB1, MMP19, MOGAT3, MR1,
MROH6, MSX1, MYL10, MYOT, N4BP2L2, NBAS, NCAPG, NCOA1, NEUROD1, NEUROG3, NFE2, NHLRC1, NME9, NPFF, NPR3, NR2F2, NRSN2, OOSP1, OR13H1, OR2AJ1, OR52N1, OR6B1, OTOA, OXER1, P2RY13,
PABPC1, PADI1, PADI6, PAG1, PAGE2B, PARP3, PCDH7, PCDHB4, PDF, PI4KA, PKD2L1, PPP1R27, PRPF40B, PSAT1, PTPN22, PXT1, RAD9B, RBM24, RGPD1, RIMKLB, RNF145, RNF224, ROM1, ROPN1B, RORC,
RPL13A, RPL15, RPL18A, RPL23, RPL27A, RPS17, RXYLT1, SASH3, SCRT2, SERGEF, SEZ6, SH3KBP1, SHISA3, SHKBP1, SHROOM2, SIGLEC7, SLC22A1, SLC22A25, SLC5A1, SLC5A12, SLC6A17, SLCO4C1, SMAGP, SPEF2, SPINK1,
SPINT4, SPTBN4, SPTBN5, STRIP2, SVOPL, SYTL4, TAF7L, TALDO1, TDRD6, TDRP, TEX11, TEX52, TIGD6, TLDC2, TLR9, TMEM14C, TMEM196, TMEM229A, TMEM86A, TMOD4, TNC, TOP3A, TP53INP2, TRAPPC3, TREX2,
TRPV3, TSSC4, TTC22, TUBA1C, TXNDC9, UCP1, URAD, UTP23, VAMP2, VCF2, VPS26A, WDPCP, XIRP2, ZDHHC3, ZNF551, ZNF705A, ZNF747, ZPLD1
